# AD-29-MQ00_0.1uM

Organism: Homo sapiens
Source: Harmonizome dataset NIBR DRUG-seq U2OS MoA Box Gene Expression Profiles
Set type: drug perturbation
Association: gene-drug perturbation associations by differential expression of gene following drug perturbation
Measurement: gene expression by RNA-seq

Dose=0.1uM, (2S)-4-amino-2-[[2-chloro-4-[1-(3-hydroxyphenyl)ethylcarbamoyl]benzoyl]amino]-4-oxobutanoic acid (Novartis, 9932599)

Increased expression (42):
APRT KRT81 TIMM8B RPL18A CSNK2B COX8A PPDPF COX6B1 HSPB1 ATOX1 PKMYT1 VTA1 EIF5AL1 S100A2 RPS27 NDUFA11 SSR4 ROMO1 CALR MLF2 VAPA SF3B6 UQCR11 PTGS2 NDUFA9
GOLGA7B TNNI3 CDC20 NDUFB10 SNRPB RPL18 RPL7 RPS18 MFAP2 KRT17 C19orf33 PHPT1 CRYAB LSM7 DPM3 MTFP1 MPG

Decreased expression (29):
DHRS2, ZMPSTE24, RNF4, PDCD11, SLC7A6OS, SKI, TMX1, TGFBR2, NME1-NME2, MAGED1, NOTCH2NLC, GPN2, AAGAB, JPT1, EXOC4, DELE1, CD46, MAGEA3, RPL11, RAB5IF, SEC23B, SNX12, ERP44, SYNGAP1, MAPK6,
KIAA1671, TSEN34, YIPF5, PHF13

Link: https://pubchem.ncbi.nlm.nih.gov/compound/9932599
